PF-03084014
Homo sapiens, Enrichr library LINCS L1000 Chem Pert Consensus Sigs

Set type: genes differentially expressed after treatment with a drug or compound
Resource: https://maayanlab.cloud/sigcom-lincs/#/Download

Up-regulated or higher (245):
ZNF611, SLC34A2, SH3BGRL, CTBP2, THBS2, SLC29A1, DDX3Y, NOVA1, FBXO21, RPS4Y1, DPP4, TOB1, PTS, SOCS1, CYTL1, DEGS1, JAM3, GOLM1, SMARCC2, XYLT1, NID2, NUSAP1, IGF1, RRAGC, RALGAPA1,
SPON1, COL3A1, HAUS2, MCUB, SCGB1D2, RNF19B, HIC2, METTL9, CHST1, LY6E, PDGFRA, ZNF43, TM9SF3, GAREM1, MAGEA3, MCOLN1, REV3L, DNAAF2, MEST, GOLGA8A, NR2C1, PHTF2, MT1H, PLAAT3, SLC4A2,
CCNG2, LAMP5, EIF1AY, ZNF329, DNAJB14, TBX3, AMIGO2, MMP2, RAMP1, IGFBP4, ASS1, RABGGTB, ZBTB20, AKR7A3, FGB, HOXC10, DCN, UTP11, HMGB3, ANGPT1, C2CD5, ZNF586, SLC20A1, DCPH1, HOXC6,
RBM6, TAOK1, LGALS4, NPTX2, CGA, NETO2, MAGEA12, PDGFRL, PDE10A, MT1G, MTCL1, MGP, FAM110B, PVALB, LRP2, CTSC, NNMT, HMG20B, POLE2, LACTB2, IMPA2, HSD17B2, RWDD1, SCGB2A2, HTRA1,
APOD, MZT2A, EAPP, KCNJ16, GALNT11, TRIM8, SLC7A8, NPY1R, ANPEP, TMT1A, FOXJ3, COL4A3, TIMP1, ESR1, AGTR1, IGFBP1, UCP2, LSM5, WDR13, RGS5, RTN1, PDE1A, PLEKHA5, SIRT1, LGR4,
PRKCZ, ZNF721, STUB1, MT1E, GAS1, PUF60, SPON2, TMEM70, ATP8B1, ZNF415, NCALD, CA12, HMGN3, SCAF4, TMEM176B, KDM5D, SLC3A1, HIP1R, TMPRSS3, MAGEA6, HOXB2, MGAT2, ZNF160, CEP170, VAMP1,
S100A4, FBXW12, FARP1, RBBP8, LUM, CXCL14, PCNA, CDKN1B, MAOB, ISOC1, GUSB, ARHGEF40, ARHGAP29, TRAPPC3, ADIRF, VPS51, NME3, ADAM9, PRKCSH, SLC25A6, PCLAF, IPO13, NTS, TAGLN, ADAMTS5,
ACADVL, ASRGL1, SETBP1, SFRP1, WSB1, REX1BD, RPS27L, ARG2, PTPRN2, NRIP1, SASH1, RIN2, MAGED1, VCAM1, MAF, LPCAT1, DCLK1, RBM26, COX7A1, BGN, POP5, CEBPA, CP, HOXC4, MSANTD2,
FLRT3, RTN2, EXT1, SEMA6A, PLA1A, SRGN, CDC20, CRP, ISYNA1, ADCY9, CLEC3B, NOTCH2NLA, TRPS1, LYPLA1, NAA40, C7, TTC39A, BHMT2, PLEKHM1, EVA1B, ZNF83, RABEP2, HABP2, ENPEP, MAOA,
ANXA4, TMEM176A, EEF1D, CHN2, VDR, LPAR2, TGFB3, PFDN4, PLCL1, MAB21L2, PFN2, TIMM22, FRZB, FUT1, HOXB6, ASPN, MEAF6, SIDT2, SELENOP, TMEM123

Down-regulated or lower (245):
ABLIM1, ACP6, ACTA1, ACTN1, ACTN2, ADM, AGR2, AK4, AKR1B10, ALCAM, ALDH1A3, ALDH3A1, ALDH5A1, ALOX5AP, AMPD3, ANXA1, ANXA3, AP1S1, AP1S2, ARG1, ARPC5, ASAP2, ATF3, B4GALT4, BAMBI,
BCAT1, BCL2A1, BIK, BIRC3, BMP4, BPI, BTN3A3, CAST, CAV2, CD52, CDC42, CDH3, CDKN1A, CEACAM6, CEACAM8, CEMIP, CHAC1, CKM, CLDND1, CLIC3, CLU, CNN3, COCH, CRELD2, CSGALNACT1,
CSRP2, CST7, CSTA, CSTB, CTNNA2, CTTN, CXCL2, CXCL3, CXCL8, CYB561, CYP2J2, DAXX, DDIT4, DEFA4, DHCR7, DHRS3, DIRAS3, DKK1, DKK3, DNAJB6, DYNC1I1, ECM1, EEIG1, ELL2, EMP1,
EPB41L4B, EPHB2, ERAP2, EREG, ESRP1, F3, FABP7, FAM171A1, FCN1, FGF2, FGFBP1, GADD45B, GALNT12, GAP43, GFPT2, GLUL, GNAQ, GPM6B, GPRC5A, HACD1, HLA-DQA1, HP, ID3, IFITM1, IFRD2,
IL1RN, IL2RG, IL7R, JOSD1, KDM3A, KIF5C, KLF9, KRT13, KRT19, KRT5, KRT6A, KRT81, KYNU, LAMP3, LBH, LCN2, LCP1, LHFPL2, LOX, LRP4, LSS, LTBP1, LTF, LY6D, MALL,
MAMLD1, MAP1LC3B, MARCKS, MCTP1, MELK, MET, MKNK2, MLF1, MMP12, MMP8, MPO, MS4A1, MS4A3, MSMO1, NAMPT, NEBL, NR1D2, P4HA2, PADI2, PDE8B, PDP1, PDZD2, PDZD8, PDZK1IP1, PEA15,
PFKFB3, PFKL, PGD, PI3, PIP4K2A, PITX1, PLAUR, PLP1, PMEPA1, PMP2, PPP1R13L, PRKACB, PRKCA, PRKCH, PSMB8, PTBP3, PTTG1IP, RAB27A, RAD23B, RARRES1, RASSF2, RBMS1, RBP1, RCAN1, RELB,
RFC2, ROBO1, RRAS, RUBCNL, S100A10, S100A2, S100A7, S100A8, S100A9, S100P, SCD, SCEL, SCG2, SEC14L2, SELL, SERPINA3, SERPINB1, SERPINB2, SET, SFN, SH3BGR, SIRT3, SLC1A3, SLC2A5, SLC5A6,
SLC6A14, SLC7A11, SLC7A5, SLCO1B3, SLPI, SPINT2, SPRR1A, SPRR1B, SPRR3, SRPX2, SSR4, ST6GALNAC2, STC1, STOM, TACSTD2, TARP, TENT5A, TF, TFDP2, TGFA, TGFBI, THBD, TKT, TMOD1, TMOD3,
TMPRSS11E, TNFAIP2, TNFAIP3, TNFRSF9, TNIK, TNIP1, TNNC1, TOX, TPD52L1, TPM4, TRAF1, TRIM16, TSPAN7, TTN, TUBB2A, UBAP2, USP46, VCL, VLDLR, ZFAND5
